# pivmecillinam-6014

Organism: Homo sapiens
Source: Harmonizome dataset CMAP Signatures of Differentially Expressed Genes for Small Molecules
Set type: small molecule perturbation
Association: gene-small molecule associations by differential expression of gene following small molecule perturbation
Measurement: gene expression by microarray

Increased expression (98):
ABCC3, ADAMDEC1, AK1, ALDH3A1, ALDH6A1, ALDOB, ALPI, AQP3, AQP5, ARNT, BHLHE40, C3, C4BPA, CA4, CALCR, CAMK1, CCDC81, CD70, CEACAM21, CEL, CLCF1, CPA4, CPEB3, CPQ, CYP2C9,
DNAJB5, DTNA, DYNC1LI2, EXOSC1, FAM186A, FGFBP1, FOXG1, GFER, GPATCH4, GRK4, GUCY1A2, HBEGF, HCRTR2, HERC4, IBSP, IKBKB, IMPG2, JRK, KIF21B, LEPR, LIME1, LINC03124, LMF2, LZTR1, MNDA,
NF1, NFIB, OR2F1, OSGIN1, P3H2, PBXIP1, PCLO, PDCD4, PLCD1, PPP2R3B, PRLR, PTBP3, PTPN1, RASAL2, RASL11B, RCBTB2, RELB, RFTN1, RNF122, RPAIN, S100A8, SAP30, SHISAL1, SLC35C1, SLC3A1,
SLC49A3, SLC9A8, SLCO2A1, SPAG6, TAPT1, TASL, TBC1D19, TBC1D8, TBR1, TCP11L1, TFF2, TFPI, TFR2, TIMM17A, TMEM63A, TTLL4, VDAC3, WHRN, YTHDC1, ZNF37BP, ZNF391, ZNF442, ZNF76

Decreased expression (98):
- AAAS (aladin WD repeat nucleoporin)
- ABHD4 (abhydrolase domain containing 4, N-acyl phospholipase B)
- ACADSB (acyl-CoA dehydrogenase short/branched chain)
- ALG12 (ALG12 alpha-1,6-mannosyltransferase)
- ALPK1 (alpha kinase 1)
- ANKRD40 (ankyrin repeat domain 40)
- ARHGDIB (Rho GDP dissociation inhibitor beta)
- ARHGEF3 (Rho guanine nucleotide exchange factor 3)
- AXIN1 (axin 1)
- B9D2 (B9 domain containing 2)
- BFSP1 (beaded filament structural protein 1)
- C9orf40 (chromosome 9 open reading frame 40)
- CA11 (carbonic anhydrase 11 (inactive))
- CAMKMT (calmodulin-lysine N-methyltransferase)
- CAPG (capping actin protein, gelsolin like)
- CCDC186 (coiled-coil domain containing 186)
- CD82 (CD82 molecule)
- CDC42BPB (CDC42 binding protein kinase beta)
- CDON (cell adhesion associated, oncogene regulated)
- CNGB3 (cyclic nucleotide gated channel subunit beta 3)
- CPSF7 (cleavage and polyadenylation specific factor 7)
- CSF1R (colony stimulating factor 1 receptor)
- DNAJB2 (DnaJ heat shock protein family (Hsp40) member B2)
- DNAJC28 (DnaJ heat shock protein family (Hsp40) member C28)
- DYRK3 (dual specificity tyrosine phosphorylation regulated kinase 3)
- EEF1A2 (eukaryotic translation elongation factor 1 alpha 2)
- EEF2KMT (eukaryotic elongation factor 2 lysine methyltransferase)
- ERN2 (endoplasmic reticulum to nucleus signaling 2)
- FAAH (fatty acid amide hydrolase)
- FPGS (folylpolyglutamate synthase)
- GSTT1 (glutathione S-transferase theta 1)
- H2BC15 (H2B clustered histone 15)
- HDAC11 (histone deacetylase 11)
- HOXA4 (homeobox A4)
- HOXC10 (homeobox C10)
- IFT81 (intraflagellar transport 81)
- JMJD4 (jumonji domain containing 4)
- KANSL1L (KAT8 regulatory NSL complex subunit 1 like)
- KLF2 (KLF transcription factor 2)
- KLF3 (KLF transcription factor 3)
- LHPP (phospholysine phosphohistidine inorganic pyrophosphate phosphatase)
- LINC00115 (long independently transcribed non-coding RNA 115)
- LRP3 (LDL receptor related protein 3)
- LRP5 (LDL receptor related protein 5)
- MBNL3 (muscleblind like splicing regulator 3)
- MMP15 (matrix metallopeptidase 15)
- MOSPD3 (motile sperm domain containing 3)
- NACA2 (nascent polypeptide associated complex subunit alpha 2)
- NEUROD4 (neuronal differentiation 4)
- NPFFR1 (neuropeptide FF receptor 1)
- PACS1 (phosphofurin acidic cluster sorting protein 1)
- PCSK7 (proprotein convertase subtilisin/kexin type 7)
- PEX26 (peroxisomal biogenesis factor 26)
- PHLPP1 (PH domain and leucine rich repeat protein phosphatase 1)
- PLCB3 (phospholipase C beta 3)
- PLEKHM2 (pleckstrin homology and RUN domain containing M2)
- PNPLA6 (patatin like domain 6, lysophospholipase)
- PPT2 (palmitoyl-protein thioesterase 2)
- PRRG1 (proline rich and Gla domain 1)
- PSD4 (pleckstrin and Sec7 domain containing 4)
- PTGES2 (prostaglandin E synthase 2)
- PTPRE (protein tyrosine phosphatase receptor type E)
- PTPRS (protein tyrosine phosphatase receptor type S)
- RAB30 (RAB30, member RAS oncogene family)
- REM1 (RRAD and GEM like GTPase 1)
- RFXAP (regulatory factor X associated protein)
- RHBDF2 (rhomboid 5 homolog 2)
- RIGI (RNA sensor RIG-I)
- RNF43 (ring finger protein 43)
- SEC61A2 (SEC61 translocon subunit alpha 2)
- SEMA4D (semaphorin 4D)
- SERGEF (secretion regulating guanine nucleotide exchange factor)
- SETD1A (SET domain containing 1A, histone lysine methyltransferase)
- SIK1 (salt inducible kinase 1)
- SLC67A1-AS (SLC67A1 antisense RNA)
- SLC8B1 (solute carrier family 8 member B1)
- SLC9A2 (solute carrier family 9 member A2)
- SND1-IT1 (SND1 intronic transcript 1)
- SNX15 (sorting nexin 15)
- SOX3 (SRY-box transcription factor 3)
- SPRR2B (small proline rich protein 2B)
- SSBP3 (single stranded DNA binding protein 3)
- TBC1D17 (TBC1 domain family member 17)
- TCTN2 (tectonic family member 2)
- TEP1 (telomerase associated protein 1)
- TH (tyrosine hydroxylase)
- TLN1 (talin 1)
- TLR5 (toll like receptor 5)
- TOP6BL (TOP6B like initiator of meiotic double strand breaks)
- TRNAU1AP (tRNA selenocysteine 1 associated protein 1)
- TUT1 (terminal uridylyl transferase 1, U6 snRNA-specific)
- VASH1 (vasohibin 1)
- VNN2 (vanin 2)
- WDR4 (WDR4 tRNA N7-guanosine methyltransferase non-catalytic subunit)
- ZBTB22 (zinc finger and BTB domain containing 22)
- ZNF211 (zinc finger protein 211)
- ZNF606 (zinc finger protein 606)
- ZNF862 (zinc finger protein 862)
